# GSE134191 6 V 1 METFORMIN MOUSE

Organism: Mus musculus
Source: Enrichr library RummaGEO DrugPerturbations 2025
Set type: genes differentially expressed after treatment with a drug or compound
Resource: https://rummageo.com/

Up-regulated or higher (15):
- Afdn (afadin, adherens junction formation factor)
- Basp1 (brain abundant, membrane attached signal protein 1)
- Cenpv (centromere protein V)
- Cstpp1 (centriolar satellite-associated tubulin polyglutamylase complex regulator 1)
- Fkbp9 (FK506 binding protein 9)
- Il5ra (interleukin 5 receptor, alpha)
- Mboat7 (membrane bound O-acyltransferase domain containing 7)
- Mis12 (MIS12 kinetochore complex component)
- Myo5a (myosin VA)
- Nt5c3b (5'-nucleotidase, cytosolic IIIB)
- Nudt7 (nudix hydrolase 7)
- Pard6g (par-6 family cell polarity regulator gamma)
- Pnpt1 (polyribonucleotide nucleotidyltransferase 1)
- Thra (thyroid hormone receptor alpha)
- Tmsb4x (thymosin, beta 4, X chromosome)

Down-regulated or lower (8):
- Itgax (integrin alpha X)
- Llgl2 (LLGL2 scribble cell polarity complex component)
- Nrep (neuronal regeneration related protein)
- Rpl13 (ribosomal protein L13)
- Rpl18a (ribosomal protein L18A)
- Rps19 (ribosomal protein S19)
- St7 (suppression of tumorigenicity 7)
- Zbtb42 (zinc finger and BTB domain containing 42)

Study: GSE134191
